Organism: Mus musculus
Source: Enrichr library RNAseq Automatic GEO Signatures Mouse
Set type: genes differentially expressed between conditions of a GEO RNA-seq study

Up-regulated or higher (250):
Cmc4, Rps6ka5, Amn1, Kbtbd3, Hexb, Atp6-ps, Rsf1, Zfp433, Gm10033, Gm17132, Pkib, Tmem72, Otoa, Ptgfr, Fam199x, Col4a5, AC182748.2, Zbtb37, Ppp1r3a, Upf3b, Nsun6, Abhd17b, Pla2r1, Gm5931, Zfp780b,
Ctnna3, Gm10447, Rsbn1, Chm, Gm4924, Phip, Asphd1, Prune1, 1700109H08Rik, Macc1, Taok1, Slc16a4, Hepacam2, Mill2, Amd-ps3, Prkab2, Zfp455, Gm12106, Perm1, Gm4791, Gm44821, Mrgprc2-ps, Kcnb2, Dok6, Tet1,
Tmsb15b1, Gm4841, Marchf10, Herc3, Sort1, Zfp551, Mbtd1, Ikzf2, Gm43960, Zfp59, Kcnd3, Atm, Gm14122, Gm3055, Ralgapa1, Gm27029, Cers3, Nectin3, Serpinb9, Cysltr1, Zfp871, 9930111J21Rik2, Frem1, Yy2, Reg2,
Rb1cc1, Gm10521, Acss3, Slc3a1, Trim33, Alms1, Bmp5, Zfp52, Galc, GM21750, Map4k3, Liph, Rpl27rt, Gm3973, Wasl, Gm6211, Dmc1, Fam8a1, F830016B08Rik, Tmem65, 3830403N18Rik, Dclre1c, Gm5784, Gm42927, Kcnq3,
GM21962, Sptlc3, Klf3, Prkdc, Suox, BC107364, Zbtb25, Drc3, Rgs6, Isoc2b, Alox8, Zfp619, Cimip5, Camk2d, Slc25a36, Gm2026, Vmn1r-ps128, Syt14, Gm37240, Adhfe1, Ino80d, Apon, Fsbp, Ephb1, Scai,
Gm45038, Gm42857, Dpp10, Spry3, Or51ab3, Gm13615, Zfp965, Slc25a24, Angpt1, Ypel2, Pigh, Sccpdh, Cdkl4, Rrh, Akap12, Gm5316, Clhc1, Lrtm1, Hsd3b2, Abca12, Bltp1, Pggt1b, Bnc1, Pycard, Fcer2a,
Zfp182, Gm4724, Fign, Slc25a18, Gpr20, Zfp738, Slc17a8, Gm21244, Zfp560, Kcnq5, Rbm46, Slc9b2, Map3k15, Mpp7, Gm5141, Ddx60, Gm15443, Oprd1, Lrrc9, Cds1, BC053393, Grk1, Ro60, Slc38a8, Ccdc126,
Acer3, Tmprss11b, Atrx, Gm37515, Map3k2, Gm42669, Ubn2, Pkd2l2, Msantd1, Gm12586, Zfp975, Trim2, Capn7, Bbof1, GM21897, Lmod3, Aqp7, Xrcc4, Gm6345, Dennd4c, Trip4, Klhl28, St8sia6, Cfap44, Dock11,
Plxna2, Dync2h1, Gk, 1700001J11Rik, Armc8, Gm17131, Sycp2, Epc2, Galnt15, Cd59a, Zfp709, Galnt2, Guf1, Trim12a, Gm43540, Gm12503, Pot1b, RP23-325D10.3, Tpk1, 5730596B20Rik, Abca5, Cps1, Cpeb1, Polb, Heca,
Ces2b, Rfx5, Rev3l, Bclaf3, Zfp229, Gm20695, Hmgcll1, Gpr165, Acbd5, Nrip1, Zdhhc2, 9130230L23Rik, Kdm5a, Pts, Upb1, Cep44, Gm17655, Rasef, Nanog, Camta1, Gm29609, Cyp2j9, GM17420, Rasgrf1, Rbm12

Down-regulated or lower (249):
1110038F14Rik, 6430550D23Rik, Aars1, Aarsd1, Abhd11, Abhd17a, Ackr5, Acot7, Afm, Alad, Ankrd34a, Ankrd9, Apof, Aurkb, Bacc1, BC030867, Bmp4, C8g, Cacng6, Cbarp, Ccnd1, Ccnd2, Ccnd3, Cd164l2, Chrm4,
Coq9, Cox6a1, Cs, Ctu1, Cuta, Cx3cl1, Cyb5rl, Cyp26b1, D630039A03Rik, Dalrd3, Dand5, Dcakd, Dkk1, Dlx2, Dnaaf8, Dolpp1, Gpt, Dus1l, Dusp23, Echdc2, Entr1, Eps8l1, Exosc4, Faap20, Faap24,
Fam181a, Fam222b, Fgd3, Fgf4, Fndc4, Fth1, Fxyd5, Gas2l1, Gcg, Gchfr, Gfi1b, Gimap1, Gm10132, Gm10288, Gm10335, Gm12250, Gm12751, Gm19065, GM20388, Gm20683, Gm266, Gm29216, Gm38356, Gm3883, Gm6505,
Gm6525, Gm7964, Gm9027, Gm9575, Gmpr, Gne, Gp5, Gpr19, Gps2, Grem1, Gstp1, H3c6, Haspin, Hba-x, Hesx1, Hexim2, Hoxa11, Hoxa13, Hoxc10, Hoxc11, Hoxd10, Hoxd11, Hoxd13, Hpcal1, Iah1,
Icam2, Id1, Ier3, Il3ra, Iqck, Irag2, Isyna1, Itgb3, Itgb7, Kcnab3, Kdm7a, Khdrbs3, Klhl22, Lamtor2, Lgals3bp, Lrrc8c, Lrwd1, Ly6e, Lyl1, Med22, Mesp2, Mical1, Mpi, Mpst, Mrnip,
Mrpl37, Mrpl38, Mrpl58, Mrps18a, Mrps26, Mrps34, Mta3, Mtfp1, Mylip, Ndufb7, Nfam1, Ngef, Nop53, Nos3, Nppa, Npr3, Ntmt1, Ntng2, Nubp1, Nudt8, Ogdh, Pagr1a, Parp3, Pars2, Pcdh8,
Pcdhga8, Pced1a, Pcsk6, Pex10, Pgbd5, Pheta2, Phgdh, Pigyl, Pla2g6, Plcg2, Plk1, Pnkp, Ppara, Prkab1, Prokr1, Prpsap1, Psrc1, Ptp4a3, Ptpn21, Puf60, Pycr2, Rad9a, Ramp2, Rell2, Rex1bd,
Rgs22, Rhbg, Rilp, Rims4, Rnaset2b, Rnf31, RP23-62O7.9, Rps7-ps3, Rpusd1, Rtp4, Scnm1, Sco2, Sdr42e1, Sf3b4, Shmt2, Slc25a39, Slc29a1, Slc35a4, Slc35c1, Slc35e4, Slc45a4, Slc7a1, Slc7a5, Slc9a8, Smim5,
Snai1, Snapc2, Snd1, Snrpa, Sox18, Sppl2b, Sprtn, Spry1, Stk16, Sys1, Tal2, Tbc1d25, Tbx4, Tchp, Tgm2, Tha1, Thap4, Ticam2, Tmem100, Tmem129, Tmem147, Tmem238, Tmem254, Tnip1, Tob2,
Tpst2, Trappc5, Treml1, Treml2, Trim47, Troap, Trp53rka, Trpv6, Tsfm, Ttc39a, Txnrd2, Ube2c, Ubox5, Unc13d, Vgll2, Vstm2l, Wnt1, Zbtb48, Zfand2b, Zfp180, Zfp414, Zfpl1, Znrd2, Zswim1

Set: Comparison Kdm7A Mutan Embryos GSE133187 1
Study: GSE133187
